Organism: Homo sapiens
Source: Enrichr library Diabetes Perturbations GEO 2022
Set type: genes differentially expressed in disease samples or models against controls
Resource: https://appyters.maayanlab.cloud/#/Gene_Expression_T2D_Signatures

Up-regulated or higher (163):
ACR, ACY3, ALOX5, ANKLE1, ASPM, ASPNAT, ASTL, ATP2B3, BHMT2, C1QL2, C2CD4B, CADM3, CARD14, CBLN1, CCKAR, CCL20, CCR10, CD109, CEACAM18, CELA1, CELA3B, CER1, CFAP206, CHAT, CHPT1,
CHRNA3, CHRNA7, CNTN2, CNTN4, COL2A1, COLQ, CPT1B, CRABP2, CRB1, CTCFL, CYSRT1, DCLK3, DCSTAMP, DIO3, DLGAP5, DLK2, DUOX2, DUOXA2, EYA4, F13A1, FAM43B, FAT3, FCAMR, FGR, FHL3,
FMOD, FNDC1, FXYD7, GCOM1, GNGT1, GPAT2, GPR84, GPRIN2, HAND2, HCRTR1, HPCAL4, HSD11B2, IGFBP2, IGFBP6, IGFLR1, IGSF23, IL2RB, ISLR2, ITGBL1, JAKMIP2, KCNA4, KCNK4, KLHL14, KLK1, KLKB1,
KRT23, LAMA1, LCAT, LRIG3, LRP4, LVRN, METTL21C, MGAT5B, MKRN3, MST1, MYH13, MYO3A, MYOM3, NANOS3, NLRP3, NOS1, NPFFR1, NR1I2, NRG3, NRN1, NSG2, NUP62CL, OGFRL1, OTOS, PABPC4L,
PAX9, PBK, PCDHA7, PCP2, PDE6A, PHKG1, PHOX2B, PLCE1, PNLIPRP2, PROP1, PRPH, PRRT2, PTF1A, PTGER3, PTPRH, RAET1E, RARB, RBFOX1, RBMXL2, REC114, RORB, RSPO2, S100A7A, SASS6, SCX,
SLC14A2, SLC22A12, SLC26A9, SLC39A2, SLC39A5, SLC6A1, SLC9A4, SLIT1, SLITRK2, SLX1B, SMIM17, SOST, SPDEF, ST6GAL2, STMN4, STRA8, SYCE1L, TBATA, TCEAL6, TCERG1L, TFAP2C, TFF2, TMEM207, TMEM89, TMPRSS5,
TMPRSS7, TNNI3, TRIM36, TRIM72, TRPM8, TRPV1, TSKS, TSSK2, UBE2U, UTS2, VIP, WNT3, ZGLP1

Down-regulated or lower (128):
- IP6K3 (inositol hexakisphosphate kinase 3)
- SGCA (sarcoglycan alpha)
- ARL14 (ARF like GTPase 14)
- PRSS48 (serine protease 48)
- PRND (prion like protein doppel)
- CCL22 (C-C motif chemokine ligand 22)
- LY6D (lymphocyte antigen 6 family member D)
- LIPC (lipase C, hepatic type)
- SMC1B (structural maintenance of chromosomes 1B)
- FBP2 (fructose-bisphosphatase 2)
- GLIPR1 (GLI pathogenesis related 1)
- PLCH2 (phospholipase C eta 2)
- RGS1 (regulator of G protein signaling 1)
- SLC27A5 (solute carrier family 27 member 5)
- CALML4 (calmodulin like 4)
- IRF4 (interferon regulatory factor 4)
- TCF7 (transcription factor 7)
- HTR1D (5-hydroxytryptamine receptor 1D)
- TYR (tyrosinase)
- HIGD1C (HIG1 hypoxia inducible domain family member 1C)
- LSP1 (lymphocyte specific protein 1)
- SLC24A4 (solute carrier family 24 member 4)
- JCHAIN (joining chain of multimeric IgA and IgM)
- ASPN (asporin)
- LRRC34 (leucine rich repeat containing 34)
- ACOX2 (acyl-CoA oxidase 2)
- PDCD1 (programmed cell death 1)
- CD80 (CD80 molecule)
- MMP8 (matrix metallopeptidase 8)
- CBLN2 (cerebellin 2 precursor)
- CEACAM3 (CEA cell adhesion molecule 3)
- DDI2 (DDI proteasomal shuttling factor 2)
- DUSP2 (dual specificity phosphatase 2)
- STAG3 (STAG3 cohesin complex component)
- SPP2 (secreted phosphoprotein 2)
- KBTBD6 (kelch repeat and BTB domain containing 6)
- CD5L (CD5 molecule like)
- SERPINB13 (serpin family B member 13)
- LCN2 (lipocalin 2)
- TREM1 (triggering receptor expressed on myeloid cells 1)
- CP (ceruloplasmin)
- GNG13 (G protein subunit gamma 13)
- ALDH1A1 (aldehyde dehydrogenase 1 family member A1)
- XIRP2 (xin actin binding repeat containing 2)
- MUC13 (mucin 13, cell surface associated)
- LUM (lumican)
- POU2AF1 (POU class 2 homeobox associating factor 1)
- UCP1 (uncoupling protein 1)
- CASP12 (caspase 12 (gene/pseudogene))
- TACSTD2 (tumor associated calcium signal transducer 2)
- TRIML1 (tripartite motif family like 1)
- CDCA5 (cell division cycle associated 5)
- PPP1R1C (protein phosphatase 1 regulatory inhibitor subunit 1C)
- LTB (lymphotoxin beta)
- UGT3A1 (UDP glycosyltransferase family 3 member A1)
- IL7 (interleukin 7)
- TNFRSF13B (TNF receptor superfamily member 13B)
- TRIM43B (tripartite motif containing 43B)
- SLC8A3 (solute carrier family 8 member A3)
- TMEM202 (transmembrane protein 202)
- DPPA3 (developmental pluripotency associated 3)
- ULBP1 (UL16 binding protein 1)
- WFDC13 (WAP four-disulfide core domain 13)
- ONECUT1 (one cut homeobox 1)
- SH2D2A (SH2 domain containing 2A)
- HEPH (hephaestin)
- SPRR1A (small proline rich protein 1A)
- SMYD1 (SET and MYND domain containing 1)
- NECAB3 (N-terminal EF-hand calcium binding protein 3)
- KCND2 (potassium voltage-gated channel subfamily D member 2)
- DSG3 (desmoglein 3)
- FIBIN (fin bud initiation factor homolog)
- HKDC1 (hexokinase domain containing 1)
- CCR7 (C-C motif chemokine receptor 7)
- PLAC8 (placenta associated 8)
- ZBED6 (zinc finger BED-type containing 6)
- BTBD18 (BTB domain containing 18)
- SP140 (SP140 nuclear body protein)
- KRTAP17-1 (keratin associated protein 17-1)
- FLRT2 (fibronectin leucine rich transmembrane protein 2)
- SPNS3 (SPNS lysolipid transporter 3, sphingosine-1-phosphate (putative))
- MMP3 (matrix metallopeptidase 3)
- BATF3 (basic leucine zipper ATF-like transcription factor 3)
- AASS (aminoadipate-semialdehyde synthase)
- CAPN8 (calpain 8)
- STMND1 (stathmin domain containing 1)
- CD19 (CD19 molecule)
- ZFP57 (ZFP57 zinc finger protein)
- SOD3 (superoxide dismutase 3)
- SNURF (SNRPN upstream open reading frame)
- LPAR5 (lysophosphatidic acid receptor 5)
- BLK (BLK proto-oncogene, Src family tyrosine kinase)
- SLPI (secretory leukocyte peptidase inhibitor)
- ANKRD1 (ankyrin repeat domain 1)
- ADRB3 (adrenoceptor beta 3)
- DUSP9 (dual specificity phosphatase 9)
- RSPO3 (R-spondin 3)
- TEX35 (testis expressed 35)
- TSPAN10 (tetraspanin 10)
- FZD2 (frizzled class receptor 2)
- FCRL6 (Fc receptor like 6)
- CCNJL (cyclin J like)
- HAMP (hepcidin antimicrobial peptide)
- TIGIT (T cell immunoreceptor with Ig and ITIM domains)
- GPR143 (G protein-coupled receptor 143)
- HS3ST2 (heparan sulfate-glucosamine 3-sulfotransferase 2)
- DNAAF3 (dynein axonemal assembly factor 3)
- GABRP (gamma-aminobutyric acid type A receptor subunit pi)
- CDKN3 (cyclin dependent kinase inhibitor 3)
- PAH (phenylalanine hydroxylase)
- TNFRSF19 (TNF receptor superfamily member 19)
- FGFR2 (fibroblast growth factor receptor 2)
- SH3RF2 (SH3 domain containing ring finger 2)
- FAM186B (family with sequence similarity 186 member B)
- PYHIN1 (pyrin and HIN domain family member 1)
- ANGPTL1 (angiopoietin like 1)
- CALHM1 (calcium homeostasis modulator 1)
- CD3E (CD3 epsilon subunit of T-cell receptor complex)
- STEAP4 (STEAP4 metalloreductase)
- SLC15A2 (solute carrier family 15 member 2)
- ANKRD22 (ankyrin repeat domain 22)
- GINS2 (GINS complex subunit 2)
- LCT (lactase)
- BTLA (B and T lymphocyte associated)
- MUC3A (mucin 3A, cell surface associated)
- SVOPL (SVOP like)
- BTK (Bruton tyrosine kinase)
- NRL (neural retina leucine zipper)

Gene set: GSE152576 C2CD4B-KO Mm Islet
Study: GSE152576
